Entecavir (monohydrate)_SNU-1
Homo sapiens, Harmonizome dataset Tahoe Therapeutics Tahoe 100M Perturbation Atlas

Entecavir (monohydrate) perturbation in SNU-1 cell line (Tahoe Therapeutics)

Set type: drug perturbation
Association: gene-drug perturbation associations by differential expression of gene following drug perturbation
Measurement: gene expression by RNA-seq

Increased expression (100):
RBMS3 ADAM10 TOP2A BMP10 PDE4B ERO1A DLG1 MKI67 HSP90AB1 CENPF KPNB1 AGAP1 VCL B3GALT1 SMC3 AHNAK HSP90AA1 NFAT5 MINDY2 HNRNPU CAMKMT DIAPH3 CITED2 CCNL1 BMP2K
GPHN EPS8 EIF3A PCBP2 EGLN1 ARL6IP1 MYOF EIF4A2 P4HA1 SEMA3A FOXP1 SMYD3 PDS5B NIPBL LPP FAF1 KIF5B XPO1 PRKDC EML4 SCAF11 RBPJ WAC APP EEF1A1
UBE2D3 NAMPT EIF4G3 YWHAZ MLLT10 CCND1 SLMAP MKLN1 ZNF638 CNOT6L CSDE1 RHOA KHDRBS1 ASH1L NAP1L1 TPX2 RFC3 WSB1 JMJD1C SOX6 GNAQ CSE1L SDK1 SENP5 YWHAE
HSPD1 SSBP2 ARID2 SET ANKRD36 ZNF609 ASCC3 PHIP ZNF292 HDAC9 NUCKS1 AP3B1 SSR1 CUX1 USP3 ASAP1 HNRNPA1 MDM2 LCORL TAS2R14 DOCK1 KDM3A TNPO1 U2SURP HNRNPD

Decreased expression (100):
GAPDH, RPS19, PDE4D, HSPA5, EGFR, S100A6, RPS23, RPLP1, FTL, RPL23, RPL35A, RPL11, PKM, MT2A, TMSB10, RPL32, RPS13, RPL36, NFE2L2, RPLP2, RPS6, RPS21, PRDX2, RPS29, RPS25,
PDGFC, RPL9, RPL13A, RPL31, RPL12, ZBTB20, NCEH1, RPL34, RPL28, RPS11, TJP1, RPS27A, RPL19, UQCRB, NACA, RPL17-C18orf32, RPL26, EIF2S2, RPS16, RPS15, RTN4, RPL27, PFN1, S100A9, ANK2,
TAF1D, SERF2, RPL18, RPS8, EIF4A1, RPL7, COX4I1, RAB27B, MT1X, SPOP, B2M, RPS27, RPL5, ATF4, ACTG1, RPL37A, RPL35, UBA52, RPL8, CARS1, LOC112694756, RPS17, RPS3, SERPINB1, GARS1,
ATP9B, PDE10A, HERPUD1, ESF1, NQO1, RPS5, ATP5F1E, ACBD3, ENO2, POTEF, TIMP1, ASNS, S100A11, RPL27A, POLR2L, CPNE1, ZDHHC21, HSPB1, KIF16B, PDIA5, SLC25A5, CRADD, HLA-A, RPS10, IFITM1
